Gene list: LJP005 PC3 24H-NU-7441-0.12
Species: Homo sapiens
Database: Enrichr library LINCS L1000 Chem Pert
Set type: genes differentially expressed after treatment with a drug or compound
Resource: https://clue.io/

Up-regulated or higher (26):
CCR1, CD59, CLU, CYP1B1, DPYD, FHL1, GPER1, HEY1, ID4, IFI16, KCTD12, MAP1B, NBPF10, NR3C1, PEG10, PRAF2, RAB31, RCAN2, RCBTB2, RHOBTB3, RHOQ, SORL1, SSBP2, ST6GALNAC2, TLR4,
VCAN

Down-regulated or lower (28):
- ANXA3 (annexin A3)
- C1orf116 (chromosome 1 open reading frame 116)
- CAV1 (caveolin 1)
- CCL5 (C-C motif chemokine ligand 5)
- CD200 (CD200 molecule)
- CD24 (CD24 molecule)
- CXADR (CXADR cell adhesion molecule)
- CXCL9 (C-X-C motif chemokine ligand 9)
- DDX3Y (DEAD-box helicase 3 Y-linked)
- DSG2 (desmoglein 2)
- EIF1AY (eukaryotic translation initiation factor 1A Y-linked)
- GZMK (granzyme K)
- HPGD (15-hydroxyprostaglandin dehydrogenase)
- IGL (immunoglobulin lambda locus)
- IGLL3P (immunoglobulin lambda like polypeptide 3, pseudogene)
- JCHAIN (joining chain of multimeric IgA and IgM)
- MALL (mal, T cell differentiation protein like)
- MMP12 (matrix metallopeptidase 12)
- NKG7 (natural killer cell granule protein 7)
- PRAME (PRAME nuclear receptor transcriptional regulator)
- SCNN1A (sodium channel epithelial 1 subunit alpha)
- SLC39A14 (solute carrier family 39 member 14)
- SPP1 (secreted phosphoprotein 1)
- ST3GAL5 (ST3 beta-galactoside alpha-2,3-sialyltransferase 5)
- TPSAB1 (tryptase alpha/beta 1)
- TPSB2 (tryptase beta 2)
- TSPAN4 (tetraspanin 4)
- XCL1 (X-C motif chemokine ligand 1)
